Cc10 Kp Kpg1 Tumours GSE138753 1
Mus musculus, Enrichr library RNAseq Automatic GEO Signatures Mouse

Study: GSE138753
Set type: genes differentially expressed between conditions of a GEO RNA-seq study

Up-regulated or higher (250):
3300002I08Rik, A2m, AA986860, Abca17, Abi2, Acaa2, Acacb, Acvr1b, Afap1l1, AI464131, Aldh7a1, Alox5ap, Apol7e, Arhgap29, Asb1, Asrgl1, Atmin, Atp1b1, Atp6v0a4, Atp7b, Bin2, C1qa, C1qb, C1ra, C4bp,
Camk2a, Card11, Cbx7, Ccdc88b, Ccl22, Ccl6, Ccl9, Cd37, Cd48, Celf3, Chil3, Ckmt1, Clec4n, Coa5, Col4a1, Col4a2, Coro1a, Cox4i2, Cpne7, Cryz, Csf1r, Ctss, Cxcr4, Cybb, D7Ertd443e,
Dbi, Dbt, Dcaf6, Def6, Dennd2d, Desi2, Diaph1, Dock2, Efna3, Eif2s3x, Elapor2, Enpp5, Evc2, Evi2b, Fbp1, Fbxl16, Fcer1g, Fcgr2b, Fgf2, Fgl1, Fhip1a, Fkbp5, Foxred2, Fstl1, Fxyd4,
Gal3st3, Galnt15, Gm10036, Gm10182, Gm12901, Gm14391, Gm15784, Gm15899, Gm20547, Gm26712, Gm28551, Gm5526, Gm9625, Gnal, Gng2, Gpr160, Gstk1, Gvin3, Gys1, H1f0, H2-M2, H2ac18, Hdac1-ps, Hif1an, Hmgcl,
Hspa12a, Iars2, Idh1, Igfbp6, Il10ra, Il17re, Il1b, Il21r, Il2rb, Il7r, Irag2, Itgax, Itgb2, Itpk1, Iyd, Kank2, Kank3, Kbtbd11, Kcnip2, Kcnj10, Klhl12, Klhl36, Klk13, Lamc1, Laptm5,
Lilrb4a, Tbx1, Lonp2, Lpcat3, Lrba, Lrpap1, Lxn, Man2a2, Mapk13, Matn4, Pcm1, Mmp23, Mmrn1, Mogat1, Mpc2, Mpeg1, Msr1, mt-Nd6, Myo1f, Myo1g, Nbas, Nckap1l, Ndufa5, Ndufb3, Ndufb5,
Neil2, Nfam1, Nlrp3, Notch3, Npc2, Ear2, Nr3c1, Nup210, Osm, Otulinl, Oxct1, P3h2, Paqr8, Pbld2, Pbxip1, Per2, Pex19, Pla2g4f, Plbd1, Plcb2, Plek, Plxna4, Polr1c, Pon3, Ppfia4,
Ppp1r14a, Ppp3r2, Prcp, Prdx3, Prkcb, Prrc1, Ptgfrn, Ptprc, Pycard, Qpct, Rab15, Rab3il1, Ralb, Rarres1, Rasgef1a, Rasl12, Rcor3, Relch, Rfk, Rgs10, Rhobtb2, Rnf149, Rorc, Rpl37a, Rps6ka4,
Runx3, Scimp, Scly, Selenom, Sla, Sgpp2, Shh, Slc11a2, Slc15a1, Slc15a3, Slc39a10, Slc41a1, Slc44a3, Slc46a3, Slc5a1, Slc9a6, Snx25, Snx27, Snx7, Spaca6, Spats2l, Spi1, Spr-ps1, Srms, Syngr1,
Syt15, Syt7, Tcp10b, Tdo2, Tef, Tfcp2l1, Tmem116, Tmem213, Tmem273, Tmem38a, Tpcn2, Trem1, Trp53i11, Tvp23a, Tyro3, Tyrobp, Ufsp2, Wdfy4, Wdr17, Wfdc17, Wls, Wnt5a, Zdhhc2, Zfand1, Zfp268

Down-regulated or lower (250):
Rnf130, Slc4a11, Edn1, Gm3373, Cnot2, St3gal2, S100b, Krtap4-16, Cables2, Ccdc28a, Aim2, Gpn2, Uty, Plk3, Pcyt1b, Cep41, Rhbdl2, Rap1b, Dusp1, Med31, Etv4, Ccn1, Fosb, Kcnmb4, Klf6,
Tnfaip3, 9430015G10Rik, L3mbtl3, Rpl15-ps2, Ier3, Jun, Map3k6, Dusp10, Ccdc34, Fjx1, Rpl15-ps6, Ahi1, Mctp2, Ankrd28, Sanbr, Atf3, Aatf, Hmgb1-ps2, Nol8, Gm8696, Mab21l1, Ahsa2, Zcchc7, Dipk1a, Fbxo30,
Zfp46, Nr1d1, Ankrd1, Amotl2, Nop16, Eef1e1, Cdk5r1, Macrod2, Rtn4, Cdkn2b, Arhgap35, Ranbp1, Ovol1, Palmd, Otud1, Grk6, Bhlhe41, Gm8420, Mtrnr2l7, Neto2, Id3, Kat2a, Pou3f1, Cxcl10, Afap1,
Cldn4, Map3k19, Noc2l, Cyp2b10, Ndufs5, Prkg2, Celf2, Zbtb40, Cfap90, Slco1a5, Ptprs, Mprip, Kbtbd7, Jpt1, Xtbd1, Rasl10a, A3galt2, Sh3bgrl3, Uhrf2, Nt5dc3, Tcea3, Ptpn13, Tmem158, Apol8, Llgl1,
Slc20a1, Neo1, Mtap, Tmem120a, Zfand5, Hivep1, F2r, Nfkbia, Sgk1, Ccng2, Rasa4, Gm15191, Btg1, Iars1, Tmem150c, Gm2974, Ppp1r15a, Krt17, Tob1, Mcpt1, Pip5k1c, Lrrc20, Slc5a3, Ftsj3, Garin4,
Mapk6, Sytl3, Edn2, Gm5292, Spink4, Mdn1, Hivep2, Klf2, Ubald2, Gulo, Igf2bp2, Mtrr, Adcy8, Hdac2, Ier5, Ncoa4-ps, Gfra4, Lars2, Adgrl3, Jag1, Adra2a, Trib1, Kcnq4, Ndc1, Cep250,
Bacc1, Tgif1, Rnf44, Qtrt2, Nedd1, Gipc2, Serpinb2, Nr4a2, Pitpnc1, Dusp5, Xkr6, Abcb1a, Mex3b, Cxcl1, 4930519G04Rik, Phldb1, Itgb4, Poc1b, Sirt1, Ubqln1, Alyref, Gm6430, Mafk, Ccn2, Psd,
B3galt2, Rasd1, Slc25a25, Septin9, Krt15, Doc2b, Msx3, Tnc, Fzd3, Chrna2, Dcdc2b, Cep85, Gm6123, Bmp6, Dipk2a, Or2y7, Adam32, Csf3, Pwp2, Cbx8, Hdac1, Fxr2, Tuba1a, Grem1, Yrdc,
Gm9797, Ankrd13b, Nsun2, Apon, Miip, Dpy19l1, Slc29a3, Rsl1d1, Adam8, Ube2d1, Fosl1, Gm16223, Nde1, Pdyn, Phka2, Mturn, Gadd45b, Sh3rf1, Sema3e, Ubc, Gm10288, Cdk6, Zfand2a, Mrps27, Rab31,
Gpr3, Kdm5d, Sppl2b, Atrip, Plce1, Serinc1, Mdm2, Mrps6, Ly6g5b, Ddx3y, Ncs1, Pir, Onecut2, Sh3bp2, Klf4, Ralgps2, Ism1, Nln, Pdlim7, Chsy3, Crisp1, Stx11, Eif2s3y, Hes1, Sfn
